Set: CA-75-HA22_1uM
Species: Homo sapiens
Database: Harmonizome dataset NIBR DRUG-seq U2OS MoA Box Gene Expression Profiles
Description: Dose=1uM, Sns-032, CDK9 Inhibitors;CDK2/Cyclin E Inhibitors;CDK7 Inhibitors targeting CCNE1, CDK2, CDK7, CDK9, CCNA1, CCNE2 (Novartis, 3025986)
Link: https://pubchem.ncbi.nlm.nih.gov/compound/3025986
Set type: drug perturbation
Association: gene-drug perturbation associations by differential expression of gene following drug perturbation
Measurement: gene expression by RNA-seq

Increased expression (1079):
RPLP1, TMSB10, EGR4, TMA7, YBX1, RPL12, DRC7, MYCT1, RPL35, ARC, SERF2, TAGLN, SH3BGRL3, PHLDA2, PSMD2, RPS2, PFN1, NBEAL1, SELENOW, NME1-NME2, IER3, GNAS, OST4, PPP1R14B, RPLP2,
MYL12B, ELOB, TIMP1, RPS19, IRF2BP2, FTH1, MZT2B, S100A10, OAZ1, COX6B1, RPSA, RPS12, GUK1, YBX3, C19orf33, ARPC4-TTLL3, RPL37, COTL1, SLC25A39, COX6A1, FOSB, CD63, RANBP1, RPLP0, GPBAR1,
ATP5F1E, S100A6, MT2A, DISP3, IER2, FKBP1A, HMOX1, PPIB, RPS10, ARPC1B, RPS11, BRK1, ESM1, GCNA, TGM2, RPS21, DNPEP, SDC4, TSPO, DUSP2, GAPDH, UBA52, NME2, ATP6V0B, MZT2A,
RRAD, RPL32, PARD6G, CST3, HBA2, S100A9, HRNR, TOMM34, RPL36, CXCL8, CSNK2B, LCE1C, UQCRH, RNASEH2A, IRAK1, LIMK2, MDK, TXNL4A, NENF, GPX4, SELENOH, RPL38, LY6E, HBA1, MLC1,
BLOC1S1, UBL5, TAGLN2, LARP6, CALM3, CIAO2B, COX8A, HCFC1R1, XAGE1A, CSF3, FOS, PABPC4, RPS20, TFDP1, APRT, TLE5, CHCHD2, PHPT1, PEA15, CTSB, MAP2K3, KRTAP2-3, S100A11, CD59, PIM3,
GADD45B, ATOX1, BCL7C, BUD23, DDOST, FAU, SNF8, TAF10, OCIAD2, LSM4, SNRPD2, RHOA, CDC37, TMBIM6, PRDX5, BTN3A3, TMEM147, MYL9, SELENOM, TUBA1B, RPL31, MDH2, CD81, ATP5MG, FTL,
NDUFS6, RPL27A, DRAP1, RSL24D1, LINC02762, C5orf46, TXN2, FBXW5, GPAA1, UQCRQ, PEBP1, PFDN5, RPS24, POTEF, RPS9, EIF3C, TOMM5, GPX1, MAFF, RPL22, PPDPF, NUTF2, TMED3, CAPNS1, HSPA2,
BOLA3, CTTN, CSRP1, C12orf75, DCDC2C, SSR4, S100A2, NDUFB2, BEST1, NDUFAF8, RPS15, ITGB5, HSBP1, PRELID1, YKT6, NME4, TMEM219, CYB5R3, ATP5F1B, RPL9, PLAUR, POLR2I, CSAG3, CAPZB, ANXA2,
ITPA, TYMS, CCL3, EGR1, ZFAND3, MTCH1, RPL19, ARPC2, KIFC3, ATP5PF, PABPC1, MPRIP, FAAP20, AKR1B1, ARPC1A, CDPF1, HUS1B, GADD45A, PPP3CA, GNB2, TMED9, YTHDF2, KISS1, RPL18A, TRMT112,
ATG12, SF3B6, TUSC2, EIF4G2, IFITM3, AP2M1, ZNF420, DGUOK, FOSL1, COX7A2, RPL4, BSG, COMT, BCAP31, NPC2, CD151, EIF5AL1, RBM4, COX4I1, RPL41, MIMS1, QSOX1, IDH3G, YIF1B, NME1,
EPHA2, IL34, ATRAID, IFITM2, UBOX5, FLII, PPP1R15A, NDUFB9, CSKMT, SEC61B, NFKB1, PTPRK, MYL6B, SETX, TNF, VSTM1, PRDX1, RAB5C, ZMAT3, NDUFA3, SMDT1, DUS1L, TRA2B, TENM4, BCL2L1,
CSRNP1, DMKN, B4GALT2, TADA3, CXCL3, SHC1, DBI, ELOC, YRDC, GPR137B, SSR3, OSER1, SLC25A37, GTF3A, HMGA1, BCL10, NDUFB8, SRP14, PGK1, C11orf96, SRMS, RAD51C, DNPH1, PRR9, EI24,
HRAS, VTI1B, RNF7, NFKBIA, TMEM160, ATP5MF, ATP5ME, LOC112694756, ATP6V1D, HLA-B, NR4A1, IFI27L2, IER3IP1, PXMP2, PAGE2B, MCRIP1, RPL36A-HNRNPH2, TK1, PARK7, SPCS3, RNASE1, FKBP1C, IL32, ANXA5, COXFA4,
ENO1, AUP1, PTMS, CCNI, VGF, BIRC5, KCNMA1, CSDE1, TSTD1, METRN, DCXR, RPL30, RPS5, ATP6V1E1, RNASEK, SAV1, TMEM134, STMP1, RPS26, TRAF1, GLTP, IDS, CNPY2, TXNDC17, SNU13,
POLR2L, PDAP1, NT5DC2, UQCR11, ADIPOR1, PRDX2, C8orf33, SNRPC, MYL2, RPS3A, TNFAIP3, EVA1A, ID1, MLEC, RPS28, B2M, TMEM54, TBCB, ERP29, PDCD5, RAD23A, PRMT1, AREG, COX7C, MAZ,
EMC10, MGAT4B, PCSK7, SUGCT, ATP6V1G1, GSTP1, SNRNP27, DUSP14, KDELR2, CLTB, NEDD8, APH1A, ABL2, IGFBP6, CYP4F3, DEF8, PXDN, BID, NDUFAF3, MAP1LC3B, WDR45B, FUOM, MYDGF, ERGIC3, CD99,
AP3S1, POMGNT1, PNPO, MMP9, PLEKHB2, RPL26, FHL2, NPDC1, LMAN2, P4HB, ARPP19, MYL12A, OSTC, TMED2, TUBA1A, NDUFB11, COLEC12, ANKRD11, MT1H, KCNH8, GDF15, SELENON, IGFBP7, PIGT, KRT6A,
RPS27, PHACTR3, PRDX4, RPS18, KDELR1, CAMTA1, RPL35A, CCN2, ATP6V0C, CLEC11A, VPS72, SCARA3, TMEM14C, CDC42, HINT1, ATP5MC1, TOR4A, EIF3I, ERCC1, VEGFB, ARHGAP22, WSB2, ARF5, UBXN6, CAP1,
FXYD5, PSMB4, SLC39A1, WDR45, LSM5, SPHK1, CIB1, BANF1, DYNLRB1, SH3BP4, SEC61A1, SREBF2, RPL29, ZFP36, CYTL1, MSRB3, S100A13, PRKAB1, CCND1, NBDY, PSMB3, STARD3, SOD2, SPRR2D, VOPP1,
PCDH7, NELFCD, PYCR1, SLC22A1, TMED10, CCDC60, UQCRHL, PPIA, CD44, RPL28, POLD2, WTIP, SPANXB1, SAP30BP, ZNF530, BTG1, UNCX, PSMC4, USB1, UFM1, ZNF787, ITGA3, CHIC2, CUTA, YWHAB,
NDUFA11, ELOA, CAPN2, PCBP2, ZNF800, NDUFS5, ROMO1, VAMP3, AGPAT1, RPS25, HNRNPC, MFAP5, CSF2, NOP10, SEMA7A, FLOT1, MGST3, SAA2, RBM15, SERTAD1, COX17, SZRD1, CERS6, TMEM248, NDUFAB1,
ECHS1, VMA21, CAVIN1, SDHB, TAGLN3, CELF1, NEDD4L, ACO2, SOCS1, RPL11, GAS6, PAGE2, ANAPC15, CYB5A, TEAD4, TMEM98, EFHD2, ITM2C, DUSP12, EIF3H, CHID1, MED10, NDUFC2, PRDX3, UBE2D3,
APEH, KLHL21, RPL26L1, RPN2, ITPRIP, FUCA1, COMMD1, CHAMP1, RNF145, RPS6, TAF3, COPE, EIF4G1, BUB1B-PAK6, YTHDF1, BLOC1S2, TBC1D9B, CD82, COX7A2L, HLA-A, TSPAN4, TXNDC5, DDX41, NRAS, NDUFA13,
CCL4, GPR137, REEP5, ERO1B, GPNMB, MPV17, WDR1, BMP2, SOD1, LSM7, CLIC1, SERPINE1, PRKAR1A, CYSTM1, TMED4, CYLD, CCDC124, CDK2AP1, FRMD6, UTP23, CDKN1C, PDIA6, VIM, SYF2, RAB7A,
SDCBP2, TAPBP, FAM43A, GPR176, SESN2, TPD52L2, PCSK1N, NPPB, EGFL7, TGFBRAP1, ID3, C3orf52, GNAI2, EEF1B2, ZNF571, RPS27A, FIBCD1, CMTM6, EEF1D, MRPL33, FSTL3, SPANXA1, SURF1, SAMD4B, FOXM1,
RPS29, DCTD, RFLNB, SYP, BACE2, BAX, ZFP82, YWHAE, ITCH, EGR2, ACADVL, SUSD6, CTDNEP1, PSMA7, C6orf132, TPI1, CYP4F2, SLAMF7, RGMB, RTN4, RAB1B, ATP6V0E1, FGF5, UPF3A, EPN1,
GET3, TUFM, ABHD14B, NAXE, BIRC2, RHOC, COX6C, ZNF582, ADAMTS6, DGKZ, PPT1, RPL3, GDI1, COX5B, C1QL1, SPCS1, ILF2, AKT1, SRRT, SERPINA1, PLCL2, SF3B4, RNF114, ZBTB17, PMAIP1,
ATP1A4, APOE, ARRDC4, NDUFV1, CHMP2A, TPM2, STAT3, CHMP4C, SPARC, DPP7, ZFP36L1, TMEM106C, ZFP30, UQCR10, SLC25A23, SLC9A1, GABARAPL2, POLR2F, GHITM, AP1B1, PDLIM4, BIRC3, SLC75A1, MFGE8, PEPD,
TNNT1, GNB1, GATAD2A, EMD, MRPL23, CD164, ARL2, COX5A, HDAC1, EDARADD, ANKH, RAPGEF1, SPATA20, TINAGL1, NDUFA1, MCL1, SELENOS, RALY, RPL39, TRAPPC10, PLEC, TMEM14B, PSME1, MARVELD1, SPAG1,
PNO1, PANX1, CCNY, CETN2, AHCY, CGRRF1, COA8, PARD6B, SEC61G, TIMP2, BOP1, MAPKAPK3, SYPL1, KLF10, THOC3, FUNDC2, UROD, COLEC11, TM4SF1, PSMB1, TRIM26, RBM3, ISG20, CCL3L1, ETFA,
MFSD2B, AGO2, NCBP2AS2, DR1, SYNJ2, OAF, NDUFB4, GNPDA1, ZNF211, COPZ2, INPP1, SMTN, YAP1, PCBD1, ACTN4, TM4SF19, PTGS2, BHLHE40, KRT8, MRPL13, RNF11, SMG7, ACOT7, SCG5, TIMM17A,
ZNF121, JMJD8, SLC2A4RG, KBTBD2, SEPTIN11, TMEM11, TXNRD1, COPS7A, MUC2, RGS16, C6orf15, SURF4, DEDD2, PSMB7, APLP2, POLR2E, OSBP2, CAVIN4, ZNF699, STK25, SNX3, PLCD3, FBXW7, KLF3, LSM3,
VCX2, TGFB1, CFH, MCC, TRIM35, HEXA, MTPN, TMEM243, SLC25A21, CYB5D2, NDUFA10, MRPL11, AVPI1, PARVA, OVGP1, SCARB1, CORO7-PAM16, CENPV, DGCR6L, HEBP2, NDUFC1, XRCC6, NLRP3, AMPD2, AHCYL1,
POLR2C, ENSA, CPNE1, NTAN1, VGLL3, RNF4, FAT3, SH3GL1, TAX1BP3, SLC25A38, ADM, TMEM158, INF2, TOLLIP, FIS1, PPP1R18, COPS9, MAFK, HLA-C, PPP2R1A, BCL2A1, CNIH1, ZBED2, CCDC169, TRAF3,
BECN1, TRAF7, SMPD4, HMG20B, SENP5, LAGE3, SPRY2, MIB2, CSGALNACT2, TMEM230, ERO1A, MCM5, C11orf24, ZNHIT1, RTL8C, CD276, CREBRF, SMURF1, TMEM109, CIB2, TRIB1, SINHCAF, ZDHHC2, CSF1, LRRC38,
LEPROT, GLO1, RELB, PCNP, PLP2, MIDN, NECTIN4, LGALS1, COLGALT1, CHST7, SHKBP1, CRTAP, UFD1, JSRP1, METTL26, LAMTOR2, WWC3, NAA50, PEX39, GOLGA7B, PSMB2, EDEM1, AK1, LAMB3, SMAGP,
GRK2, ACTN1, PSME2, PGRMC1, BOLA2B, ARL5B, RPS6KA4, CRELD2, UBXN11, CSTB, ZNF263, NCS1, FBLN1, EFEMP2, MXRA7, GNPTG, TMEM123, RPL15, GNG12, RND1, DAZAP2, PTPRN, EDN1, PPP2CA, VSTM2A,
LAMC2, NRIP1, CLU, IST1, TMCO1, MDH1, MCFD2, PDLIM5, KLF13, CRCP, ARF1, BLCAP, WDR20, VPS37B, GABARAP, DUSP5, RCN1, WIZ, ATF3, UHMK1, C11orf91, CCND3, PRELID3B, BBC3, HSPA6,
NMNAT2, LGALS3, NMRK1, CCL20, DDTL, METAP1D, MSANTD3, ADAMTS17, UQCRC1, FUBP3, COX7B, HEBP1, ABT1, RPS13, CAPN15, MIS18A, ADRM1, SP3, SUMO2, CHPT1, ANXA1, NDUFA6, UTP4, SNRPB2, SNIP1,
KLF6, EBNA1BP2, G0S2, ELL, M6PR, AKAP17A, SLC38A1, SMIM13, CCDC86, ZNF540, CALB2, AOX1, TICAM1, TRIM8, GNG11, TMX2, MCUR1, RPL37A, ZNF219, AGBL5, RCC2, TOX3, ERGIC1, SVIP, AEN,
DERPC, NOC2L, BTG2, MRPL24, MSMO1, SNX5, TPSB2, EMP1, EFNB1, CD79A, RIN3, HAPLN3, ARGLU1, ZMIZ2, FKBP2, PSMD12, PCID2, MMP3, ATAD1, COL13A1, NTNG2, EAF1, RIOK3, B3GALT6, SIGMAR1,
RPIA, TPM4, CIZ1, NDUFB7, ATP5F1C, DPH2, ANOS1, CLTRN, AK2, ZNF808, CCND2, FBXO22, CTNNB1, RPL8, MS4A4A, B3GAT3, EMC4, FNIP1, PPP4R3B, DSTN, SPTLC1, GDF9, GMFB, RNF141, NDUFV2,
GTF3C6, TMEM129, THY1, NDUFAF2, SPATS2L, ZNF580, HIKESHI, WNT7A, HPS1, ORMDL1, SLC3A2, CTSA, SH3BGRL, ADPRHL1, CMPK1, RAB21, SDF4, ATP13A2, TOMM7, HLA-E, SSR2, KLK10, ARHGAP9, NUP50, SLC12A5,
PI3, SLC25A22, ANXA11, LPAR4

Decreased expression (1217):
DHRS2, RRM2, UBE2C, MCM3, HNRNPD, PDXK, JPT1, TUBB, CDCA3, TUBB4B, TACC3, PARP2, SMARCB1, MELK, C19orf81, DTYMK, PAF1, XPO1, CALM2, EDN2, CDC20, DNAJC9, PMM1, NDUFS2, ESPL1,
HSPA8, PSRC1, AURKB, CENPM, MSRB1, DNAJA1, UQCC3, MARCKSL1, FZD2, TPM1, POLA2, TOP2A, KIF20A, CDKN2C, RRP36, CDCA8, TUBB2B, CSE1L, AURKA, SERPINB6, NCAPD2, FTSJ3, MRPL17, MRPL57, APEX1,
CHD4, LDHA, MOGS, BUB1B, MEPCE, NCAPH, CBX2, PRAME, KRT80, SERPINH1, HNRNPDL, HJURP, MCRS1, TMEM37, RPP25L, SMG9, COA3, SNRPA, DDIT4, WBP1L, NNMT, MRPL58, KIF2C, CCNB2, GSDMD,
BCAR1, SPAG7, PCIF1, TTF2, SMIM29, KRT75, CCDC167, MTFP1, HEXIM1, LMCD1, SRSF3, UBE2I, ANP32B, SREBF1, ARHGEF40, CENPF, KNSTRN, NUDT2, ARHGEF39, MRPL12, HIRIP3, UBXN1, PFDN1, ROGDI, CYREN,
RING1, PLCXD1, MRPL30, JUND, EIF6, RAB34, PPFIA1, TUBA1C, DYNLL1, GTF3C5, REXO2, MRGBP, PIF1, PGRMC2, BMS1, ANAPC7, MYEOV, CDC6, CLTA, MPST, GINS2, MAGED1, TRIP10, PLEKHG3, CKAP5,
ACKR3, FOXS1, RTCB, HMGB2, CDC25C, MPHOSPH9, EIF2B4, THOC6, DSN1, SARS2, PQBP1, UBE2J2, RAB24, IRS1, TEDC2, SNRPG, KIF22, SDR39U1, SF3B3, NUP62, CCNB1, NASP, RNPS1, FADD, DDX17,
SPSB2, YDJC, MVD, KPNA2, CARHSP1, CEP55, PDLIM1, YWHAH, LAMTOR4, NIT1, TRPC4AP, SSNA1, CPA4, MRPS11, EFNA4, DLGAP5, FAM20C, RPUSD3, CLDN4, MRPS34, SAC3D1, DMAC2, CHMP7, CCDC102A, TENT5B,
SUV39H1, MAGED4B, MKI67, PTCD3, TRO, TROAP, DUS2, SMAD6, NTHL1, VDAC3, RPL7A, SF3B5, KAT8, GTPBP2, SAP130, EXOSC2, SWI5, KIFC1, NPPC, NAGK, KEAP1, ARL4C, DNAJC5, PPP1CC, HSD17B4,
NUBP2, ZW10, MRPS26, TAF11, GTPBP3, RNF138, MRPL20, SOX12, BOK, CYBC1, CSNK1D, IVNS1ABP, TMEM214, SAMM50, SLC38A2, HMBS, MRFAP1, KTN1, PNMA6A, ACSL3, PPME1, IL18, CIAO1, ZMYM3, KNOP1,
E4F1, STEAP3, SALL2, HDGFL2, TIAM2, PIMREG, TARBP2, AP1M2, MCM6, PPP1R13L, DTX2, UBTF, ANP32A, DNAJB2, ISCA2, APEX2, WNT6, BMP4, CDC34, LOXL4, MRPL9, FOXO6, PMF1-BGLAP, MVK, MRPS18B,
LRRC20, ESCO2, ABCF3, RASSF7, GGA3, DENND5A, STARD8, KLC4, TP73, SMIM12, RMI2, GPX8, EIF1, ZFPL1, USP22, FARSA, NES, SPPL2A, CDKN3, PHGDH, TIMM23, SPATS2, RTN4R, PPM1G, CSDC2,
RAB7B, KAT5, ATP5F1A, NAT9, LMBR1, MAPK14, A1BG, SAFB, RPS27L, AIFM1, PLK1, ELOVL5, SKA1, EIF2S2, CDCA4, CYB561D2, LPIN1, HACL2, PSMB5, TNFRSF1A, MRPL41, DDB2, STX5, RBMX, NFIB,
CCHCR1, TMUB2, TMEM223, SYNPO, CCS, MAGEF1, TOM1, ZCCHC17, RBM8A, WDR6, IWS1, CHAC1, EXOSC7, MUSK, SPAG5, C15orf61, TGFB2, EIF4E2, LSM14B, BMERB1, PPIE, MBLAC1, MAGEA11, PNMA1, MED6,
HNRNPAB, NSUN5, FDFT1, ACOD1, AP5B1, PTCD1, SSC4D, KDM1A, RAB11FIP4, THOP1, OBSL1, MAB21L4, CNOT1, ARFIP2, MYH10, MPHOSPH6, FAM50A, MRPL49, TSEN54, HNRNPA1, RBM23, NUP98, IPO13, ATF7IP, MTG1,
DNMT1, SLC29A2, SSBP2, KLHDC2, PSMD3, CSRNP2, STRADA, FLYWCH2, CCDC34, SLPI, MAP3K4, LSM10, SRGAP2, BRICD5, TRIP6, LBHD1, HAUS8, UBAP2, PHLDB2, CBX8, NTMT1, PEF1, LCMT1, RABIF, PLCD1,
ZNF747, SNUPN, STMN1, KIF11, SS18, CCM2, DDAH2, DNAJB12, CCDC107, SIPA1, PAQR4, SUPT20H, TUBA3C, XRCC1, MCM4, XRN2, SRSF7, SCX, SELENOO, ZNF771, ZKSCAN2, AFG3L2, NME6, UBAP1, DNAJB1,
FANCG, TNS3, RHNO1, PMPCA, ITGB3BP, GPN2, RACGAP1, IFT22, UNC13D, NOP53, PAFAH1B1, FOXJ2, EMG1, UBAP2L, MEA1, SHB, SHOC1, STARD7, ERBIN, CEP78, TRAPPC3, TMEM185B, TRIM47, POLR2B, SPATC1L,
TP53BP1, HSH2D, ANKRD54, ADNP, FNBP1, USP25, UQCC2, CENPO, PLEKHO1, ARHGEF7, NSMCE2, HMX2, SH3D19, ADGRG1, MKS1, EHD2, KIF4A, AURKAIP1, PSPH, CCDC12, MED16, VANGL1, DCP1B, PKMYT1, ACTR5,
JMJD7-PLA2G4B, CREB3L1, NIPSNAP2, TIPE1, STAU1, ALAD, ZCCHC24, TRAPPC4, DOK1, CTDSPL, FAM120B, RIMS3, LANCL2, CENPE, SCRN2, PRPF4, LAMA5, NR2F2, THAP11, RNF34, IRF3, CKAP2L, DNAJC8, CDC25B, CDK5RAP1,
TGFB1I1, USP5, FHOD1, IGSF9, KIF18B, RFC5, SLTM, SIK3, MAP7D1, TBC1D25, ZBTB3, N4BP1, SUN2, TSLIG3A, WDR18, EPHB3, TRIM16, COMMD7, SCAND1, OXA1L, CDK1, TNS1, COA4, POLR1B, MRPL36,
PIGBOS1, DHRS4, PABPC1L, PKNOX1, MCMBP, CCDC85C, ECI2, HCFC1, C1QTNF2, ZBTB5, KIF15, CDC42EP3, TIMM44, POP7, PEX14, TPR, PLEKHJ1, CBX1, TTF1, CCNE1, SNX21, HMGB3, UIMC1, NCKIPSD, PRPSAP2,
RCC1, ASF1B, HIF1AN, THAP7, SLC1A5, RP9, AP4M1, KPNB1, ARMC7, RASSF4, DAG1, PPP1R11, MOGAT2, WDR82, NPLOC4, ASH2L, CCDC24, GMPR2, TMEM97, TUBG1, PRKD3, DENR, ZSCAN18, FAM117A, NPRL2,
FBXO9, UBE2T, PDK2, VLDLR, SACK1D, MCAM, WNT11, NCF2, PAOX, PACSIN3, PINK1, RTKN, ACOT2, RETREG2, EPHB6, TCHP, ATAD5, B9D2, PPOX, ACOT1, SPATA33, TRMT2A, SLC35A4, UTP20, SPG7,
ECSIT, CTR9, TTC23, GPKOW, SPEG, LUC7L, MICU1, KANK1, RAD21, RNF216, MXD3, ENTPD4, DOLPP1, MAVS, DRC11, METTL1, CCNA2, ERCC6L, DNLZ, NLRP2B, TRAIP, DCAF16, WFS1, MAGEA1, CXXC5,
MRPL46, OCEL1, ASXL1, DHX57, GLS2, NUP85, SMARCA4, CBR1, PPID, TRRAP, CDCA2, PSMG2, PRR5L, PPP2R5D, DELE1, FANCA, MID1IP1, ZNF581, MTREX, TSC22D1, CACFD1, HSP90AB1, THAP8, CCT7, HSPBP1,
PLEKHG2, SS18L2, LCK, RAD51, WFDC3, PTGES3, SYNGR3, SRSF2, RPL39L, METTL4, FKBPL, TTC31, GNPTAB, TMPO, WDR33, SDF2, UBE2Z, LMO4, TUBA4A, EEPD1, MOV10, PTMA, RAB11FIP1, TMEM222, CEP250,
EED, URGCP-MRPS24, RUSC1, AHNAK, C14orf119, NSFL1C, TTC8, DMAP1, RAB3GAP1, EGLN2, EIF4A2, CUTC, POLR3C, BRD3OS, YLPM1, CDK11B, DPF2, SPC25, RAB8A, DYNC1LI1, SH3BP5, PANK3, RRP1B, QPRT, PET117,
ARHGAP11A, MRPL16, GEMIN2, TUT4, IDH2, ZBTB42, MPP2, NR2F6, BCKDK, GLI2, ARID1A, SLC12A7, RAB20, NOL12, RAD51D, TMEM53, MMS19, POP5, PHETA2, INTS5, RIPK1, MRPS7, TPX2, APBB2, GP6,
HRCT1, FAM193B, TANC2, RAB40C, PPAN-P2RY11, MAPK1IP1L, VMA12, COL16A1, PRKAG1, SLC35E2B, FES, LSM2, CEP85, SLC26A6, METRNL, KANK2, ORMDL2, ZER1, ZNF691, ZC3HC1, TSEN34, PPP2R1B, C1D, MRPL55, DNASE1,
SLBP, SCD, GPT2, LRRN2, STX4, DYNLL2, ZC3H14, CASP3, UBE2V2, NAT10, PRMT2IP, FANCC, RBM10, MRPS6, FAM217B, JADE1, IBA57, SLC1A4, CNOT11, CUL4B, DDX56, DNTTIP1, NARS2, FOXP4, GRWD1,
QTGAL, COQ5, XPO6, CCNG2, MT1E, PPP1R26, CAMK1D, DHX40, GATAD1, RBM5, NAT14, CREB3L4, LYPD1, RNF115, VTA1, SLC29A1, SMARCAD1, ANKHD1-EIF4EBP3, AATF, OXLD1, ASPSCR1, INPP5J, PIKFYVE, SEPHS2, SV2A,
DROSHA, NLE1, FZD4, DCBLD2, TCF7L1, EXO5, COX14, COMMD3, COQ9, DDX5, YEATS2, DUSP18, METTL17, RANGAP1, DBN1, EIF2S3, SLC22A17, TRIM32, NAA40, RSAD1, CSTF2T, POMGNT2, PAFAH1B3, TBC1D22A, LDLRAP1,
TAF4, TOMM70, BAIAP2, SETDB1, GLI3, ZSCAN29, VDAC2, GLG1, COQ10A, ALKBH7, QRICH1, ACIN1, RRAGA, FAM111A, CDKN1B, PHF23, CBY1, TOR2A, HDAC11, CEP72, S100PBP, ALDH3A2, TMEM263, C11orf71, RUNX2,
TUBGCP5, PRR11, MRPS5, MAST3, CDC123, GPRIN1, UGP2, INTS10, PTBP1, GJD3, RECQL5, NSMCE4A, EIF2B5, CLSPN, TNIP2, POC1A, PSPC1, PFKP, ARHGAP19, DDRGK1, BBS7, CENPI, TACO1, CANT1, CDK11A,
ERAL1, MFN1, THG1L, MIA3, PLCE1, TNNT2, LACTB, NF2, KIF5B, MAP1B, CCDC32, CTDP1, LRRN1, RNF26, TNFRSF10B, JRK, GEMIN4, DHX30, SNAPIN, SMC4, RHOT1, FAM47E-STBD1, AHNAK2, BRCA1, GTF2IRD1,
BAZ1B, TMEM69, AJUBA, CHMP6, ADGRE5, MLXIPL, ALDH1B1, PDCD6IP, PDZD2, AXIN2, DYNC1LI2, MCM7, NBPF1, DHX29, EIF5, ALPK2, PROC, CORO2A, STAT2, MPC1, ZRANB1, SYTL1, ATP23, SOX18, R3HCC1,
USP7, NCAPG, CPA5, PEX2, DCBLD1, CXCL14, NUDT6, RFXANK, ZNF90, RAD9A, INTS4, SRSF1, SDF2L1, DTNBP1, CCDC8, DIMT1, PHLDB1, HNRNPUL2, HMGCR, TOE1, AP1G1, OTULIN, ASPHD2, VCP, ORC5,
POLR3A, INTS14, BCAT2, TLE1, C6orf136, MRPL40, RBM28, KLHDC3, CUL4A, NUP107, MRPL14, RPUSD4, CHKA, SERP1, TINF2, WDR3, INTS9, MED12, CKAP2, PPP1R8, MAPK12, IP6K2, SUOX, MED19, ARMCX2,
ADORA2B, VAC14, ZNF260, IFRD1, KLHDC8B, ASXL2, MRPL34, ZNF281, LDLRAD4, ZNF579, AARD, BCOR, CBX4, EMC9, COL1A1, PDE4A, DKC1, SMCHD1, TEDC1, ABCD4, PPWD1, FASTKD4, ARL4D, APOL1, ABCB9,
RBBP5, SPECC1L, CASTOR1, HGH1, PUF60, PLK2, LUC7L3, MFAP1, BMPR2, ATRIP, HUWE1, RPP21, PIGM, ANKRD52, SHFL, RAB43, STIL, TRAFD1, NDUFB10, DNAJC1, CLTC, WHR1, CD70, TAOK1, DPP3,
MTFR1L, SLC25A15, MRPS18A, NIPSNAP1, SEMA4B, CTSF, GNB1L, ASAP1, SNRNP35, TRIM22, STRIP1, THEM6, NUDT16, FAM229B, USP21, SYT3, DDX52, SP100, GMPPB, C1orf198, SNRNP40, ARL6IP1, TRIM56, LRIG3, OSGEPL1,
CISD3, LBX2, RNF220, RBCK1, GSN, MRPL43, LYSMD3, CCNQ, RBM6, FBH1, RCCD1, BRD8, MKRN2, ZNF567, KIAA1671, PUSL1, TENT4B, RFC2, RNF144A, TMEM177, TTPAL, CCNL2, SON, CDYL2, KHK,
PITX2, SLF2, ZNF827, STK36, RIOX1, FAM171A2, ELMO2, ARMC1, MRM2, DDX11, ZBED8L, CHRNA4, PWWP2B, AZIN1, ING5, NDRG3, TMEM200C, TNRC6B, LIN7B, CENPVL3, OIP5, TSG101, TEF, RRM1, ARFRP1,
SLC43A2, RMND5B, CTSL, ILKAP, SNX2, JMJD4, HAUS4, CCDC71, SRRM5, SERPINF2, TUBB6, ARHGAP10, EXOSC8, GPRC5A, LZTS2, MADD, RHBDD3, SMAD3, ASB6, CCDC28B, SDSL, HOXC11, RBMXL1, PHKG2, NT5C,
RCAN3, LIN9, LMTK1, GTF3C1, IMMT, ALAS1, FBXO31, THOC5, SDC2, SULT1A4, ADSL, DNAJC11, PTRHD1, MLF2, SGCA, AIFM2, PRPF19, WARS2, ADAR, TBC1D10B, USP48, PIGO, CSK, PARP14, FASTKD2,
ATAD2, MTHFD2, COPB1, HSD17B11, MTA3, MRPL45, RBM4B, GOPC, CACNB3, CUL1, HTRA2, GFER, ZNF83, DLGAP4, UBC, LSM6, ZFHX4, UACA, MTUS1, MRPS9, KIAA0513, OGG1, FBXO21, FAM114A1, PIK3R3,
MUC3B, AXIN1, EFNA1, OGDH, CATSPERH, PRPSAP1, RPAP3, GRIPAP1, WNT5A, TFCP2, RTN4IP1, CTCF, CAMK4, ARIH1, USP9X, UBA2, CNPY4, CINP, DPH5, TLCD3A, GOLT1A, MEX3A, ARHGAP12, PSMD9, MESD,
ASCC1, CC2D1A, GALNT17, WDR59, GEMIN7, CCDC97, COL3A1, SCO2, ARL3, TEX10, KIF23, MIEF2, TGFBI, RASA4B, ZSCAN2, PPP2R5E, NAPRT, EXOC3, PHAX, GGPS1, SFPQ, SET, WRAP53, ADAMTS15, MED8,
NFATC1, UNC45A, PRRC2A, ATXN1, CEP192, TSPYL5, NXF1, XPO5, ERCC3, ABHD10, SLC52A2, UBA6, IPO8, MASTL, RITA1, RNF5, BEX2
